# CPC019 A549 24H-BRD-K37043259-10.0

Organism: Homo sapiens
Source: Enrichr library LINCS L1000 Chem Pert
Set type: genes differentially expressed after treatment with a drug or compound
Resource: https://clue.io/

Up-regulated or higher (89):
- ACAA2 (acetyl-CoA acyltransferase 2)
- ACOX1 (acyl-CoA oxidase 1)
- ADAR (adenosine deaminase RNA specific)
- AGPAT1 (1-acylglycerol-3-phosphate O-acyltransferase 1)
- AKAP13 (A-kinase anchoring protein 13)
- ALDH7A1 (aldehyde dehydrogenase 7 family member A1)
- ALOX5AP (arachidonate 5-lipoxygenase activating protein)
- APBA1 (amyloid beta precursor protein binding family A member 1)
- APLNR (apelin receptor)
- APLP1 (amyloid beta precursor like protein 1)
- APMAP (adipocyte plasma membrane associated protein)
- APOE (apolipoprotein E)
- APOOL (apolipoprotein O like)
- ARHGAP11A (Rho GTPase activating protein 11A)
- ARHGAP35 (Rho GTPase activating protein 35)
- ARPC2 (actin related protein 2/3 complex subunit 2)
- ATG9A (autophagy related 9A)
- ATP2B1 (ATPase plasma membrane Ca2+ transporting 1)
- ATP6V0A1 (ATPase H+ transporting V0 subunit a1)
- ATXN2L (ataxin 2 like)
- BCKDHB (branched chain keto acid dehydrogenase E1 subunit beta)
- BRD3OS (BRD3 opposite strand)
- BTF3P11 (basic transcription factor 3 pseudogene 11)
- C1orf35 (chromosome 1 open reading frame 35)
- C6orf47 (chromosome 6 open reading frame 47)
- CAPG (capping actin protein, gelsolin like)
- CCKAR (cholecystokinin A receptor)
- CCNA2 (cyclin A2)
- CDC14B (cell division cycle 14B)
- CDC40 (cell division cycle 40)
- CEP85 (centrosomal protein 85)
- CLU (clusterin)
- COLGALT2 (collagen beta(1-O)galactosyltransferase 2)
- COPS7B (COP9 signalosome subunit 7B)
- COPS8 (COP9 signalosome subunit 8)
- COPZ2 (coat protein complex I subunit zeta 2)
- CPN2 (carboxypeptidase N subunit 2)
- CPNE6 (copine 6)
- CREB3L1 (cAMP responsive element binding protein 3 like 1)
- CRYGA (crystallin gamma A)
- CRYGB (crystallin gamma B)
- CTSE (cathepsin E)
- DPT (dermatopontin)
- ECPAS (Ecm29 proteasome adaptor and scaffold)
- EMG1 (EMG1 N1-specific pseudouridine methyltransferase)
- ENDOU (endonuclease, poly(U) specific)
- ENPP1 (ectonucleotide pyrophosphatase/phosphodiesterase 1)
- EPHA3 (EPH receptor A3)
- ESYT1 (extended synaptotagmin 1)
- ETAA1 (ETAA1 activator of ATR kinase)
- ETF1 (eukaryotic translation termination factor 1)
- FERMT2 (FERM domain containing kindlin 2)
- FSD1 (fibronectin type III and SPRY domain containing 1)
- FSHB (follicle stimulating hormone subunit beta)
- GABBR2 (gamma-aminobutyric acid type B receptor subunit 2)
- GBE1 (1,4-alpha-glucan branching enzyme 1)
- GCLC (glutamate-cysteine ligase catalytic subunit)
- HLA-DRA (major histocompatibility complex, class II, DR alpha)
- IGHM (immunoglobulin heavy constant mu)
- IL6ST (interleukin 6 cytokine family signal transducer)
- IMPDH1 (inosine monophosphate dehydrogenase 1)
- INTS9 (integrator complex subunit 9)
- IRS1 (insulin receptor substrate 1)
- ITGB3 (integrin subunit beta 3)
- KATNA1 (katanin catalytic subunit A1)
- KIF22 (kinesin family member 22)
- LDB1 (LIM domain binding 1)
- LHX1 (LIM homeobox 1)
- LSM14A (LSM14A mRNA processing body assembly factor)
- MARS1 (methionyl-tRNA synthetase 1)
- MIA2 (MIA SH3 domain ER export factor 2)
- NAV2 (neuron navigator 2)
- NPBWR2 (neuropeptides B and W receptor 2)
- NPM1 (nucleophosmin 1)
- NR2F6 (nuclear receptor subfamily 2 group F member 6)
- NRXN3 (neurexin 3)
- NSUN6 (NOP2/Sun RNA methyltransferase 6)
- PMPCA (peptidase, mitochondrial processing subunit alpha)
- PNLIPRP2 (pancreatic lipase related protein 2 (gene/pseudogene))
- PPIL2 (peptidylprolyl isomerase like 2)
- PRAF2 (PRA1 domain family member 2)
- PRDM16 (PR/SET domain 16)
- PSMB5 (proteasome 20S subunit beta 5)
- ST3GAL6 (ST3 beta-galactoside alpha-2,3-sialyltransferase 6)
- STMN1 (stathmin 1)
- SYTL2 (synaptotagmin like 2)
- TBC1D1 (TBC1 domain family member 1)
- TCP10L3 (t-complex 10 like 3 (pseudogene))
- TMEM230 (transmembrane protein 230)

Down-regulated or lower (33):
- ADAMTS12 (ADAM metallopeptidase with thrombospondin type 1 motif 12)
- ALX3 (ALX homeobox 3)
- ANKRD2 (ankyrin repeat domain 2)
- APEH (acylaminoacyl-peptide hydrolase)
- ASGR1 (asialoglycoprotein receptor 1)
- ATG12 (autophagy related 12)
- B3GALT1 (beta-1,3-galactosyltransferase 1)
- BBS7 (Bardet-Biedl syndrome 7)
- BET1 (Bet1 golgi vesicular membrane trafficking protein)
- CASP10 (caspase 10)
- CASP6 (caspase 6)
- CBLN1 (cerebellin 1 precursor)
- CCDC85B (coiled-coil domain containing 85B)
- CRB1 (crumbs cell polarity complex component 1)
- CRHR2 (corticotropin releasing hormone receptor 2)
- CYP1A1 (cytochrome P450 family 1 subfamily A member 1)
- EBP (EBP cholestenol delta-isomerase)
- EED (embryonic ectoderm development)
- ELF5 (E74 like ETS transcription factor 5)
- GABRA4 (gamma-aminobutyric acid type A receptor subunit alpha4)
- HFE (homeostatic iron regulator)
- IGFBP2 (insulin like growth factor binding protein 2)
- LOXL1 (lysyl oxidase like 1)
- LPGAT1 (lysophosphatidylglycerol acyltransferase 1)
- NPC1 (NPC intracellular cholesterol transporter 1)
- PCM1 (pericentriolar material 1)
- SHB (SH2 domain containing adaptor protein B)
- SMYD3 (SET and MYND domain containing 3)
- TOP2A (DNA topoisomerase II alpha)
- TP53BP1 (tumor protein p53 binding protein 1)
- TUBB6 (tubulin beta 6 class V)
- USP14 (ubiquitin specific peptidase 14)
- VIPAS39 (VPS33B interacting protein, apical-basolateral polarity regulator, spe-39 homolog)
